Organism: Homo sapiens
Source: Enrichr library RNAseq Automatic GEO Signatures Human
Set type: genes differentially expressed between conditions of a GEO RNA-seq study

Up-regulated or higher (250):
ADGRG3, YWHAE, CD63, PLBD1, EXO1, HMGB3, MT2A, NDUFA6, RRBP1, HLX, IFI27, RAN, H2AC8, GTSE1, C3AR1, CGAS, ZCCHC2, MCM10, ADM, MRPL13, CDT1, RP11-468E2.4, C1R, GMNN, SEC14L1,
SMTN, C2, TFEB, RPL26L1, SLC35F6, PLIN2, MTHFD1L, RFWD3, MAMDC4, ORC1, GLUL, LYRM2, EZH2, RP11-153M7.3, ANLN, NECTIN2, RP11-211G3.2, ZMPSTE24, LILRA3, EIF4G1, SMAP2, OASL, SDF2, CYSTM1, HROB,
MTFR2, ATP2A1, DMC1, IFI6, FCGR1BP, PSMC3, NUSAP1, GMPR, MTHFD2, AOC3, IFIT5, HNRNPC, RBBP8, CHEK1, MR1, C1QA, ETS2, MMADHC, SERPING1, REC8, NFIL3, HSF4, PRDX6, HSPA4, DTL,
C1QB, KIF13B, MYO7A, TACO1, HAT1, POP7, ESPL1, MRPS18A, POP4, H1-2, MRPS23, ATG3, ACSL1, PSMB1, RUMY1, AEN, SNX11, CENPL, NCAPH, IFIT3, VPS25, SLC35B1, APOBEC3A, CALR, CDK1,
MTRF1L, MSR1, HASPIN, SPC24, ANKRD9, TCN2, TTK, C1QC, SPAG5, KNL1, HERC5, AQP9, RRM1, DOCK4, SERPINA1, COPG1, BRCA2, SMS, SIGLEC1, RBX1, CMPK2, CENPW, PSMA6, LY6E, MCM2,
SCCPDH, CCNE2, SLC1A3, CENPA, LRRC59, ECHDC3, PEF1, CENPE, BLM, OTOF, CEP152, GDE1, E2F1, GALNT2, PKMYT1, MDM2, NRSN2, MUC1, CHAF1B, CAPZA1, TOP2A, CLSPN, CHST11, ACSL4, TXNL1,
PAQR4, LRR1, SEC61G, COL7A1, RAD51, SLCO4A1, TLR2, MYBL2, MARCO, SDC3, GINS2, CHAF1A, CLU, MGAM, CTNNAL1, CCDC71L, SDHB, WDR62, CDCA5, STIL, PSME3, MED8, CKAP2L, NDUFA9, FCGR1A,
BCAT1, SF3B6, PLIN3, PIM1, PSMB6, EIF2B2, UBALD2, FLVCR2, PLK4, SLC35F2, FRRS1, AOC2, IFITM3, POMP, SNRPD1, DEDD, TBK1, PINX1, FAS, GYG1, SLC11A1, KIR3DX1, ZNF35, BARD1, ELMO2,
ACADVL, SMIM15, RTCB, IFI44, PBK, CYB5R2, TG, EIF2AK2, HJURP, LMNB1, CIAPIN1, IQGAP3, SP100, TXNIP, FAM20A, MRPS7, IFI44L, ERH, RCN1, GPRIN3, FANCI, ARHGAP11A, S100A12, ERGIC1, CDC45,
YWHAH, B4GALT5, RPL32P29, PSMA4, DYSF, KIF14, ADAR, MX1, NCAPG, STRIP2, PPP2R3C, CDC25A, CENPN, CENPU, C8orf76, HAVCR2, TRIB1, SHCBP1, PRC1, SKA1, ATAD2, LAP3, RDX, FABP5, SH3PXD2B

Down-regulated or lower (250):
ABHD14B, ACTG1P10, AD000091.3, ADGRE4P, AFF2, AFG2A, AK5, AKTIP, ALG13, ALS2CL, AMIGO1, ANKH, ANKZF1, ANO9, ANXA2R, APBA1, APRT, ARHGAP4, ARHGEF1, ATG9B, ATM, BBS9, BCL11B, BICDL1, BNIP3,
BRD10, BTD, C12orf57, C17orf67, CAMK1D, CAMK2G, CARNS1, CASK, CBX7, CCDC141, CCR12P, CD28, CD40LG, CD96, CDHR3, CDKN1B, CENPT, CH17-472G23.4, CHD3, COMMD6, COQ10A, CRIP2, CRLF3, CRTC1, CUL4B,
DAP3, DBP, DCAF8, DELE1, DEPDC7, DGCR2, DGKA, DNAJB1, DOCK9, DSC1, EDAR, EEF1G, EEF2, EGFL8, EGLN2, EIF3K, EIF3L, EIF4B, ENHO, EPHB1, EPHX1, EPHX2, EVL, FAM111B, FAM117A,
FAM162A, FBL, FBXL17, FCER1A, FHIT, FOXO4, FPGT-TNNI3K, GALNT12, GALT, GGT7, GLYATL1, GLYATL1B, GLYCTK, GPR174, HEATR5B, HIVEP2, IL11RA, IL16, INPP5E, INTS6L, ISM1, ITFG2, JMJD7, KCNH2, KCTD7,
KLF12, KLHDC1, KLHL22, KMT2A, KRABD3, KRT5, LAT, LILRA4, LMLN, LRRC36, LTB, LTBP3, LY9, LYRM4, MAL, MAML2, MAN1C1, MAST4, MBNL1, MCF2L, MDS2, MEGF6, MLLT6, MRTFB, MXRA8,
NDRG2, NMT2, NOG, NRCAM, NSMCE3, OBSCN-AS1, OCRL, OLFM1, P3H2, PACS1, PAG1, PBXIP1, PDE4DIP, PDE7A, PDZD2, PHEX, PIGG, PIGL, PIK3CD, PITPNC1, PKD1, PKIA, PLCL1, PLEKHA1, POU6F1,
PPFIA4, PPM1J, PPT2, PRDM15, PTPDC1, PTPRS, RAB40B, RASGRF2, RASGRP1, RASSF3, RCAN3, RGL4, RNF144A, RNF43, RNF44, RP11-327P2.7, RP11-705C15.2, RPL3, RPLP2, RPS14, RPS6KA5, RSRP1, SCAI, SEPTIN1, SEPTIN9,
SEZ6L, SFI1, SGSM3, SIGLEC17P, SIN3B, SKAP1, SLC12A3, SLC12A6, SLC16A10, SLC25A45, SLC29A2, SLC2A4RG, SLC40A1, SLC4A3, SLC7A6, SMIM10L2A, SORBS3, SPNS3, SSBP2, ST8SIA1, STMN3, SUN1, SUN2, SYT17, TBC1D10A,
TBC1D10C, TBC1D17, TBC1D4, TC2N, TCF7, TECPR1, TESPA1, TIAM1, TIFAB, TLE2, TLE5, TMC8, TMEM134, TMEM168, TMEM25, TMEM63A, TMEM67, TMEM8B, TNRC6B, TNRC6C, TOMM7, TPCN1, TRABD2A, TRAF1, TRAF3IP3,
TRAV12-1, TRAV8-1, TRBC1, TRBV14, TRBV15, TRBV20-1, TRBV29-1, TRBV3-1, TRBV5-1, TSNARE1, TSPAN32, TTC39C, TUBGCP6, UBASH3A, UPF3A, VPS13D, VPS51, VPS52, VSIG1, WWP1, ZBTB40, ZC3H6, ZNF674, ZNF862, ZNF891

Set: Acute Viral Bronchiolitis Pbmc GSE113210 1
Study: GSE113210
